# BRD-A93206962_-666_MCF7_6.0_h_10.0_um

Organism: Homo sapiens
Source: Harmonizome dataset LINCS L1000 CMAP Signatures of Differentially Expressed Genes for Small Molecules
Set type: small molecule perturbation
Association: gene-small molecule associations by differential expression of gene following small molecule perturbation
Measurement: gene expression by L1000 assay

Increased expression (14):
- KRT5 (keratin 5)
- SFN (stratifin)
- FADS1 (fatty acid desaturase 1)
- FOLR1 (folate receptor alpha)
- RPS4Y1 (ribosomal protein S4 Y-linked 1)
- TOB1 (transducer of ERBB2, 1)
- S100A9 (S100 calcium binding protein A9)
- SCD (stearoyl-CoA desaturase)
- EFNB2 (ephrin B2)
- SERPINE2 (serpin family E member 2)
- CRISP3 (cysteine rich secretory protein 3)
- KCTD12 (potassium channel tetramerization domain containing 12)
- HEXIM1 (HEXIM P-TEFb complex subunit 1)
- AQP1 (aquaporin 1 (Colton blood group))

Decreased expression (7):
SORL1 MFAP2 EIF1AX PLEKHM1 RNF128 XIST SNX7
